Gene set: GSE216018 0 V 1 PROPAFENONE HUMAN
Species: Homo sapiens
Database: Enrichr library RummaGEO DrugPerturbations 2025
Study: GSE216018
Set type: genes differentially expressed after treatment with a drug or compound
Resource: https://rummageo.com/

Up-regulated or higher (5):
KLF2 NSG1 TM7SF2 STIMATE-MUSTN1 CRYGC

Down-regulated or lower (8):
CXCL8, DKK1, GCSAML, LSMEM1, MYOF, RAB44, TBX20, ZNF736
